# CERS2

Organism: Homo sapiens
Source: CM4AI KOLF21J CRISPRi Gene Perturbation Atlas, Harmonizome

Up-regulated genes (235):
ABCA10, ABCA13, ABCA4, ABCC10, ACKR2, ACOT12, ACY3, AEN, AGBL4, AGRN, AICDA, ANKRD18B, AP1S2, APOBEC3H, ASAH2, ASB9, ATP13A4, AVP, C10orf90, C18orf54, C3orf38, CACNB1, CASP4, CASQ2, CBLIF,
CCR3, CCR4, CD164, CD300LG, CD79A, CEACAM20, CELF3, CENPVL3, CFAP65, CHRNA6, CHRNB3, CIMIP6, CLEC12A, CLEC18B, CLEC4D, CMTM3, CMTM5, CNOT1, COBL, COX7B2, CPHXL2, CPLX3, CREBL2, CSAG3, CTAGE4,
CTXN2, CYSRT1, DBH, DDR2, DEFB109B, DLG1, DLX2, DNAAF1, DNAJC22, DRD2, DSG1, DSG3, ECM1, EPGN, EPS8, EVPL, EXTL1, FAM90A1, FBXO32, FBXO47, FOXC2, FSCN2, GALK1, GALNT15, GBP4,
GGT5, GNGT2, GOLGA6L4, GOLGA8N, GPD1, GPR35, GPR83, GREM1, GRIA2, H4C15, HEATR9, HGD, HHLA2, HKDC1, HSPB9, HSPE1, IFITM10, IL1B, IL1R1, ILDR2, IMPG1, ITGB2, KLRK1, LAPTM5, LAX1,
LBR, LBX2, LCN9, LEUTX, LMNTD1, LMOD3, LOC124909439, LRCOL1, LRRC15, LRRC28, LRRN4, LY6S, LY96, MAGEB1, MATN1, MCCC1, MISP, MKRN3, MMEL1, MPRIP, MRPS6, MS4A18, MS4A4E, MSANTD1, MSX1,
MSX2, MYEOV, MYF6, MYH7, NATD1, NBPF9, NCKAP1L, NGB, NLRP3, NNMT, NOS3, NPFF, NPM1, NUFIP2, NUGGC, OLIG2, OR52A5, OR52H1, OR52K1, OR6A2, OR6F1, OSR2, OXER1, P2RX7, PAWR,
PAX7, PCDH8, PDCD1LG2, PDLIM1, PIH1D2, PIRT, PKDREJ, PMIS2, PMP2, POSTN, PPP2R5A, PRB4, PROP1, PRRX1, PRSS8, PSAPL1, PSMC4, PTK6, PTP4A1, PWWP3B, RAB7B, RBCK1, RCVRN, RGCC, RGS8,
RPEL1, RPL7, RPS18, RSPH10B2, RSPO1, SALL2, SEBOX, SEC14L1, SERPINA11, SHLD3, SKOR1, SKOR2, SLC10A5, SLC25A38, SLC28A1, SLC2A7, SLC35A4, SLC35D3, SLC36A1, SLCO2B1, SMIM23, SMIM24, SRL, SSMEM1, SST,
STPG2, STRIP2, STX11, STYXL2, SULT2A1, SUN3, TBCEL, TBX1, TEX101, THTPA, TMEM81, TMOD4, TPH1, TRAM1L1, TRAPPC3L, TRIP4, TSGA13, TTC36, TUBA3E, UBQLNL, UNC45B, VAPA, VAV1, VCX, VSIR,
VSX1, VTI1B, XCL1, XRCC4, YEATS4, ZACN, ZCCHC8, ZNF114, ZNF541, ZNF835
